Organism: Homo sapiens
Source: Harmonizome dataset Tahoe Therapeutics Tahoe 100M Perturbation Atlas
Set type: drug perturbation
Association: gene-drug perturbation associations by differential expression of gene following drug perturbation
Measurement: gene expression by RNA-seq

Increased expression (100):
HSP90B1, HSPA5, FAT1, GPRC5A, NDRG1, FAM13A, PTMA, DSPP, EZR, TXNIP, CEMIP, SPTBN1, KRT18, FLNB, HSP90AB1, P4HA1, PABPC1, NPM1, H1-0, EREG, AHNAK, MYH9, TNS4, GOLGA4, CALR,
MDM2, HSPA8, KRT8, ERRFI1, PGK1, PDIA4, LMO7, HNRNPA1, RPS3, EHF, ESYT2, CANX, RPS6, CCNY, HNRNPA2B1, KDM3A, MXI1, DSCAM, ZNF292, PRELID2, ANXA2, MED13L, PTPRR, TNFRSF10B, ITPRID2,
PPP2R2A, SRRM2, DSG2, KTN1, GOLGB1, PRRC2C, TMSB4X, RREB1, VEGFA, ERO1A, IQGAP1, LDHA, TMF1, ABHD2, TPD52, EEF1A1, APLP2, TPM4, MGAT5, KCNK1, RPL14, EIF4A2, NAP1L1, CDC42BPB, RAB1A,
PDIA6, NCKAP1, GFPT1, FNBP1L, TPM3, MYOF, DDIT4, SEL1L, MBNL2, MACF1, DYNC1H1, RNF43, TANC1, FHIP1A, ADD3, SLC2A1, ITGB4, PLAUR, CDCP1, UBA6, HNRNPU, CENPF, H1-4, SLK, BAZ2B

Decreased expression (100):
GMDS, GPHN, MYO1E, SLC7A11, VCL, MUC5AC, TMSB10, GAPDH, SLC12A2, TPT1, PHLDA1, SCD, LOC102724023, RPLP1, FTH1, EXT1, CD55, EGR1, PTPRK, ARIH1, MBNL1, MED13, PRG2, INSIG1, HMGA1,
POF1B, NPSR1, PDLIM5, ZSWIM6, ADIPOR2, RPS24, HSP90AA1, PCDHB16, TJP1, RPL35A, RAB10, SLC7A1, IER3, MGST1, SLCO1B3-SLCO1B7, POTEF, B4GALNT3, PALLD, MUC5B, ACTG1, TNFRSF21, MACC1, CATSPERB, LAMA4, HMGCS1,
LURAP1L, FTL, ABR, PKP2, GCLC, AHCYL2, SLC38A2, CASK, FBXO11, NCEH1, CLDN4, GATAD2A, ZNF207, PITPNC1, MARCHF3, BCAT1, ANKRD17, TFF1, TRIM2, CLOCK, EIF2S3, SLC20A2, TRIB1, ZC3HAV1, CADPS,
ATP2B1, PPDPF, AHI1, MTHFD1L, VDAC1, LLGL2, LOC112694756, TUBA1B, RBCK1, LSAMP, FDPS, PTPRB, ATP5F1B, EPHB2, PPP3CA, CYP51A1, FBXW7, IARS1, RAB7A, CCDC138, ALCAM, ITPR2, LIPG, TUBB4B, REV3L

Gene set: Larotrectinib sulfate_LS 180
Larotrectinib sulfate perturbation in LS 180 cell line (Tahoe Therapeutics)
